# CPC004 HCC515 24H-gw 4064-10.0

Organism: Homo sapiens
Source: Enrichr library LINCS L1000 Chem Pert
Set type: genes differentially expressed after treatment with a drug or compound
Resource: https://clue.io/

Up-regulated or higher (100):
ACTL7A ADRA2B AGR2 ALOX5AP AOX1 APBB2 APOF ARSD ASS1 ATXN2L CAPN10 CCDC91 CCKAR CCND2 CEP76 CHRDL1 CNOT8 CNPY3 CPSF4 CRBN CRTAP CXCR4 CYP2R1 DBI DECR2
DLD DNAJB2 EGFR FBLN2 GNB5 HNRNPH2 HSPA13 HUNK HUS1 IDUA IGFBP1 IKZF1 IL12A INF2 INHBE INO80B INTS9 IPO7 ITGB5 ITPKC ITPR1 JPT2 KDM3A KLHL9 KNL1
KRT8P12 LRPAP1 MAN2B1 MPP3 MYCBP2 NCR1 NEMP1 NEU2 NOX1 NPAS2 NPM1 NRG1 NRXN2 OR10J1 OR7E14P ORC1 OSBPL7 PHC1 PNP POGLUT2 PPP2R5D PRPF18 PRR14 RADX RBPMS
REX1BD RFC5 SNX11 ST8SIA2 SYTL2 TAF1D TAF6 TALDO1 TANC2 TAX1BP1 TBC1D1 TBX10 TCF12 TCF21 TCP10L3 TCTN1 TGFB3 TJAP1 TNK2 TXNRD1 UBR7 WWC2 YME1L1 ZWILCH ZWINT

Down-regulated or lower (34):
ABCG1, ABHD5, ADM, ARFRP1, AURKA, BHMT2, CALD1, CBLB, CDK16, CHRNA6, CPNE6, DAXX, DHRS2, DKC1, DNAAF2, DPYD, DSCR4, GATA3, GOLGB1, GPRASP3, HHEX, IPO13, NALF2, NOLC1, POU5F1P4,
PPP1R17, PTGS1, RASGRF1, RETREG2, RMC1, TES, TMEM109, ZNF862, ZNF91
